Organism: Homo sapiens
Source: Enrichr library Drug Perturbations from GEO
Set type: genes differentially expressed after treatment with a drug or compound
Resource: http://www.ncbi.nlm.nih.gov/geo/

Up-regulated or higher (207):
ABCB5, ABCC2, AFF3, AIF1L, AMOTL2, AMZ2P1, ARHGAP11B, ARHGAP15, ARL4C, ASPA, ATOSA, ATP6V1G2, BBS5, BCL2L11, BHLHE41, BMF, BMI1, C1orf198, C8orf48, CA14, CABLES1, CACNA1D, CAPS2, CCDC146, CCDC171,
CCL28, CCL4, CCNG2, CD226, CD300LD-AS1, CDC23, CDC42EP4, CDH7, CDKN1B, CEP170P1, CETN3, CHMP1B, CHST3, CHST9, CLIP1, CLTCL1, CPM, CROT, CRYAB, CRYGS, CTH, CTTNBP2, DCT, DEPDC1, DIPK1C,
DISP1, DLX5, DMXL1, DMXL2, DNAJB4, DOC2B, DUSP16, EEIG1, EPS15, FAM177A1, FAM78A, FAT4, FEZF1, FNBP1L, FRY, FXYD6, GALNT3, GBP3, GCNA, GPR158, GSTA1, HAS2, HBP1, HCFC2, HPGD,
HSP90AA6P, HSP90AB1, ID2, IGLON5, IRF4, IRS2, KANK2, KANSL1L, KCNJ13, KLF13, KLHL24, KLHL41, KRAS, LINC00260, LOC100131860, LPIN1, LPIN2, LRRC39, LSM8, LURAP1L, LYRM9, MAF, MAMLD1, MAP2K6, MCC,
MEIS1, MGC24103, MIR181A2, MIR198, MLIP, MRAS, MYB, NAPEPLD, NBEAL1, NEFL, NPY6RP, NR1D2, OCR1, OLFML2B, OR7A5, ORM2, P2RX7, PAIP2B, PAQR8, PER3, PGM5, PIK3R3, PLA2G7, PLD1, PLP1,
PNRC1, PPARGC1A, PRDM7, PRO2012, PRUNE2, QPRT, RAB3C, RACGAP1P1, RALYL, RARB, REPS2, RFTN2, RHOBTB1, RNF122, RNF144B, RNU4-2, RNU5B-1, RTTN, SEMA3C, SEMA6A, SEMA6D, SESN1, SETDB2, SGTB, SHC4,
SLC25A16, SLC26A4, SLC2A8, SLC30A4, SLC6A15, SLC6A17, SMAD9, SNORA16B, SNORA22, SNORD116-18, SNORD116-21, SNORD116-22, SNORD116-24, SNORD116-27, SNX13, SOCS6, SOX4, SOX6, SSBP3, ST6GALNAC2, ST8SIA6, STK32A, STXBP5L, SULF1, SWT1,
SYNE2, SYT14, SYT14P1, TBCK, TEX2, TJP2, TM4SF18, TMEM117, TMEM51, TMSB15A, TOB1, TP53INP2, TRIM2, TRIM63, TRMT1L, TRPM1, TUBA1A, TYRP1, UGT2B28, UTRN, VEPH1, WNK3, YPEL1, YPEL2, ZEB2,
ZFYVE1, ZKSCAN1, ZNF431, ZNF674, ZNF713, ZNF846, ZSCAN21

Down-regulated or lower (392):
ABHD2, ACTN1, ADAMTS1, ADGRE5, ADGRL2, ADO, AFAP1L2, AHR, ALKBH2, AMACR, ANKH, ANKS1A, APOLD1, ARAP2, ARHGAP18, ARHGAP31, ARHGEF11, ARHGEF2, ASB2, ATP1B1, AXIN1, B3GALT1, B4GALT5, B4GALT6, BCL2,
BCL2A1, BCORP1, BHLHE40, BIN3, BIN3-IT1, BMP6, BRIX1, BYSL, C10orf90, C1orf115, C3AR1, CACHD1, CARD16, CASP4, CCDC86, CCN1, CCN2, CCND1, CCR1, CDC42EP1, CDCA7, CDK5R1, CDK6, CDYL, CEACAM1,
CEP170B, CHN2, CHRNA6, CHST11, CLDN20, CMTM8, CNIH3, CNKSR3, CNTNAP3, CRLF2, CSGALNACT1, CTLA4, CXCR4, CYP1A1, DAAM2, DAB2IP, DCAF4, DDX21, DHX33, DISC1, DKC1, DLX1, DLX2, DNAI3, DOCK9,
DUSP1, DUSP10, DUSP4, DUSP6, E2F5, EBF1, EGR1, EGR2, ELK3, EPHA2, ETS2, ETV1, ETV3, ETV4, ETV5, ETV6, EXOSC4, FAM171B, FAM222B, FAM43A, FAXC, FLI1, FLT1, FOS, FRMD4B,
FRMD6, FUT8, FZD6, FZD7, GAD1, GCLM, GDF15, GEMIN4, GHR, GJB1, GLB1L3, GLS, GNL3, GOLGA7B, GRAMD1B, GRPEL1, HES1, HEY1, HIVEP1, HK2, HMOX1, HRH2, ICAM1, IER2, IER3,
IFI16, IFIT3, IFNGR2, IGF2BP2, IKZF3, IL10, IL12A, IL17RD, IL1RAP, IL27RA, IL7R, INPP5F, INTS6L, ITPRIP, JAG1, KANK1, KBTBD8, KCNJ2, KCTD5, KDR, KIR2DL1, KRT8, KU-MEL-3, LDLR, LEF1,
LIF, LINC01106, LOC100131943, LOC283588, LOC400927, LOC441956, LOC653924, LONRF3, LPAR1, LPAR6, LPL, LPXN, LRATD2, LRP8, LYAR, LYN, MAFF, MAGEL2, MALT1, MAML3, MAP2K3, MAP3K1, MAP3K21, MAP3K5, MARS2,
MB21D2, MBLAC2, MC1R, MCOLN3, METTL1, MEX3C, MGMT, MINAR1, MIR128-2, MIR197, MIR19B1, MIR21, MIR221, MIR365A, MLKL, MOXD1, MPPED2, MRGPRX4, MRTO4, MTAP, MYC, MYOF, NAV2, NDRG1, NDUFAF4,
NEBL, NEDD9, NFATC2, NFKBIZ, NIFK, NIP7, NLE1, NOB1, NOLC1, NOM1, NOP16, NOP2, NPAT, NR4A1, NR4A2, NR4A3, NRROS, NUDCD1, OAS1, OSMR, PCDHA10, PDE7B, PFKFB4, PHLDA1, PLAT,
PLCL1, PLEKHO2, PLPP3, PLSCR1, PMAIP1, PNP, POLR1B, POLR1C, POLR1E, POLR1G, POLR3G, POU3F2, PPAN, PPAT, PPFIBP1, PPRC1, PRAG1, PRICKLE2, PRKCH, PRRX1, PTCH1, PTGS2, PTPN14, PUS1, PVR,
PXDC1, RAB17, RAB27B, RAB43, RARA, RASSF3, RHEBL1, RHOB, RHOJ, RIPK4, RND3, RNF125, RNF145, RNF19A, RPIA, RRP1B, RRS1, RUBCNL, SAMD4A, SCML1, SCML4, SEMA4C, SERPINB8, SH2B3, SINHCAF,
SLAIN1, SLC16A6, SLC1A5, SLC20A1, SLC20A2, SLC24A4, SLC25A19, SLC25A32, SLC25A37, SLC2A1, SLC2A14, SLC2A3, SLC35F2, SLC35G1, SLC43A3, SLC4A7, SLC67A1-AS, SLCO4A1, SMURF2, SNHG17, SNORA13, SNORA6, SNORA62, SNORA69, SNORA9,
SNORD12C, SNORD14E, SNORD30, SNORD36B, SNORD38A, SNORD42B, SNORD43, SNORD44, SNORD4A, SNORD51, SNORD6, SNORD73A, SNORD74, SNORD75, SNORD77, SNORD78, SNORD80, SNX9, SPRED1, SPRED2, SPRY1, SPRY2, SPRY4, SRGAP1, SRSF7,
SSH1, ST3GAL5, ST3GAL6, ST8SIA1, STAMBPL1, STARD13, STAT5A, STK10, STK17A, SYNE3, SYNJ2, TASOR2, TBC1D14, TENT5A, TENT5C, TFAP2C, TFAP4, TGFA, TGFBI, TGFBR3, TGIF1, TLNRD1, TM4SF19, TMEM120B, TMEM131L,
TMEM204, TMEM266, TMEM87B, TNC, TNFAIP3, TNFRSF21, TNFSF4, TNS2, TRAF3IP2, TRIB2, TRIB3, TRIM51, TSHZ3, TSPAN14, TTYH2, TWNK, TXLNG, UAP1, UBASH3B, UBL3, UCK2, UCN2, UGCG, UPK3B, URB2,
UTP14A, WDR3, WDR4, WDR43, WDR74, WT1, WWC1, WWTR1, YRDC, ZC3H13, ZDHHC23, ZFP36L1, ZNF121, ZNF365, ZNF518B, ZNF689, ZNF703

Set: PLX4032 DB05238 human GSE24862 sample 2567
Study: GSE24862
